# CPC015 A375 6H-triamterene-10.0

Organism: Homo sapiens
Source: Enrichr library LINCS L1000 Chem Pert
Set type: genes differentially expressed after treatment with a drug or compound
Resource: https://clue.io/

Up-regulated or higher (50):
AAK1, AGRN, AKAP13, ALDH18A1, ANXA2P2, BCL10, BCLAF1, BRD3OS, CACNA1I, CAPZA2, CCDC91, CDK7, CUL4B, CUL5, CYP2E1, DCAF11, DENR, DHRS12, DNMT1, DNTTIP2, DPM3, EIF4B, FLJ42627, HTR5A, IGFBP1,
ISG20, ITSN2, KLK10, LGALS4, LOX, LSM5, MEAK7, NCKAP1, NPAS2, PATJ, PRPF40A, PRPH, PTPRJ, RPA2, SLC1A4, TBC1D1, TCF3, TIMM9, XPO7, ZNF10, ZSCAN18, ZSCAN2, ZWILCH, ZXDB, ZXDC

Down-regulated or lower (33):
- CD33 (CD33 molecule)
- ABCA6 (ATP binding cassette subfamily A member 6)
- GATA3 (GATA binding protein 3)
- USP22 (ubiquitin specific peptidase 22)
- COL10A1 (collagen type X alpha 1 chain)
- ADCY2 (adenylate cyclase 2)
- GNB1L (G protein subunit beta 1 like)
- COMT (catechol-O-methyltransferase)
- TFDP1 (transcription factor Dp-1)
- SLC25A16 (solute carrier family 25 member 16)
- SIKE1 (suppressor of IKBKE 1)
- CNTLN (centlein)
- CIB2 (calcium and integrin binding family member 2)
- ATP2B1 (ATPase plasma membrane Ca2+ transporting 1)
- ADCY3 (adenylate cyclase 3)
- HCG4B (HLA complex group 4B)
- FBXO38 (F-box protein 38)
- CCDC15 (coiled-coil domain containing 15)
- CASP6 (caspase 6)
- ATP8A1 (ATPase phospholipid transporting 8A1)
- FNDC3A (fibronectin type III domain containing 3A)
- CACNA1E (calcium voltage-gated channel subunit alpha1 E)
- LARP1 (La ribonucleoprotein 1, translational regulator)
- TBPL1 (TATA-box binding protein like 1)
- ARHGAP25 (Rho GTPase activating protein 25)
- EGFR (epidermal growth factor receptor)
- GATA1 (GATA binding protein 1)
- ALG12 (ALG12 alpha-1,6-mannosyltransferase)
- OPLAH (5-oxoprolinase, ATP-hydrolysing)
- LDB3 (LIM domain binding 3)
- TNFRSF4 (TNF receptor superfamily member 4)
- C2 (complement C2)
- NMT1 (N-myristoyltransferase 1)
